VRK2 knockdown 96h HEPG2
Homo sapiens, Enrichr library L1000 Kinase and GPCR Perturbations

Set type: genes differentially expressed after knockdown, knockout, mutation or overexpression of the named gene
Resource: https://clue.io/

Up-regulated or higher (300):
ABCF2, ACHE, ADAM22, ADARB2, ADM2, ADRB3, AKAP6, ANKH, ARHGAP1, ATF6, ATF7IP, ATG4B, ATP10A, ATP7A, ATXN8OS, BAZ1B, BAZ2B, BPNT1, BTN2A3P, BTNL3, CACNA1B, CACNA1G, CADPS, CASP10, CASP2,
CBLN1, CCDC121, CCDC181, CCKAR, CCNT2, CDC14A, CDK3, CDK5R1, CEBPE, CFAP74, CHRNB4, CLEC4E, CNOT4, CPTP, CREB1, CROCCP3, CSF2, CSRNP3, CXCL2, CYP1B1, CYP2U1, CYP7B1, DCLRE1B, DCTN1, DENND2D,
DGCR8, DIS3, DLG2, DMWD, DNAAF1, DNAJC4, DNM2, DOHH, DOK3, DPF3, DPY19L1P1, DRD2, DTNB, DTX3, DYNC1LI2, EDC4, EPHA3, EPHA5, ERICH1, ETV6, EXO5, EZH1, FAF2, FAM149B1, FAM20B,
FAM215A, FAM66D, FICD, FLJ11292, FMO6P, FSCN2, FUT9, GAB1, GABRA4, GAPDH, GBX1, GH2, GID4, GJC2, GNB3, GNG13, GNG7, GNRHR, GORASP2, GPR162, GSTCD, H2AC15, HAAO, HDLBP, HIC1,
HMHB1, IFNA6, IFT54, IGH, IGHA1, IKZF1, IKZF2, IL13, IL17A, IL23A, IL5RA, INTS3, IQCE, IST1, KANSL3, KCNH4, KCNJ13, KDM4D, KEAP1, KIF1A, KIF2A, KLHDC10, KLHL21, KLHL35, KLK14,
LAMA1, LAT2, LATS1, LIMK1, LMX1B, LOC100131510, LOC100505960, LOC441204, LOXL1, LPAR4, LRCH1, LRCH3, LRRC40, LTB4R2, MAP1A, MARK2, MAST1, MAU2, MBL1P, MCF2, MED9, MKRN3, MOGS, MPIG6B, MRM1,
MTOR, MYF5, MYH15, MYLK3, NAG18, NCLN, NDOR1, NDUFAF5, NEK11, NEU3, NEUROD4, NFIC, NFKB2, NPY2R, NSUN6, NTN3, OCRL, OR1E1, OR2H1, OR2J2, OR52A1, OR7C1, OR7E24, OTOF, P2RX2,
PAPOLG, PARD6B, PAX4, PCDHB1, PCDHGA11, PCDHGA3, PDC, PDE6H, PDIA2, PDPR, PDZD7, PHKG2, PHLDB1, PIBF1, PICK1, PLA2G6, PLCH1, PLCH2, POFUT2, POGZ, POLR2J4, POU2F2, PPEF1, PPP2CB, PPP4R3A,
PRDM2, PRLH, PRO2964, PRX, PSKH1, PTK2B, PTPRD, R3HDM1, RANBP10, RAPSN, RFX1, RFX3, RHD, RIMS2, RNF220, RO60, RPE65, RPL13, RPL18, RPL37, RPL7A, RPLP1, RPS12, RPS16, RRBP1,
SCAND2P, SENP6, SH3PXD2A, SHANK2, SIGLEC8, SLC13A2, SLC26A1, SLITRK3, SMG7, SMR3A, SNAI1, SPAM1, SPATA6L, SPTLC2, SRSF11, SSTR4, SUPT7L, TAF1A, TAF4B, TAS2R13, TAS2R14, TBCCD1, TBKBP1, TBL2, TBX2,
TCP10L, TECTA, TEKT2, THRA, TMC7, TMEM39A, TNR, TRADD, TRBC2, TREML2, TRMT44, TRPV6, TSPO2, TTC38, TUBB7P, TUT4, UBE4B, UCP3, URB1, URGCP, VPS50, VWA7, WDTC1, WIPF2, WSCD2,
WWC3, YIPF6, YY2, ZBTB7B, ZBTB7C, ZER1, ZIC4, ZNF117, ZNF154, ZNF205-AS1, ZNF221, ZNF222, ZNF235, ZNF287, ZNF419, ZNF471, ZNF493, ZNF549, ZNF551, ZNF576, ZNF609, ZNF671, ZNF711, ZNF814, ZNF839

Down-regulated or lower (300):
SECTM1, LINC00474, SMIM2, SFRP5, LINC01558, SLC11A2, SLC5A4, CPLX2, SUPT16H, ID2B, GALK1, SERGEF, INPP5K, AIRE, ANGPT4, RGS14, RHEB, GP6, C13ORF41, ABCD4, GPR45, MRPL41, IGFALS, RNF6, ROBO4,
FCN2, ZNHIT3, LILRA1, PKD2L2, CDKN2A-AS1, CENPI, DUS4L, ENOSF1, EXOG, CEMP1, RITA1, GP5, SPG21, CMA1, MBD2, INVS, GIPR, SCIN, GLE1, PPY2P, MPL, SKIC8, HOXA6, GLRX, KSR1,
SS18L2, EXOSC7, KCNJ4, CPSF6, PSME1, RENBP, HNF1A, UBP1, FKBP15, PARP3, ZNF467, BCAP29, XPA, ERC2-IT1, OPRL1, DELE1, PLCB2, EVPL, NAGLU, IDI2-AS1, IPPK, ST3GAL4, TRGV5, DUSP3, SSTR5,
NME1, RNF8, PBRM1, RPL41, DNM1, LOC100506571, PSMD9, USP48, SUCLA2, KDM8, CCDC28B, GLRA1, CYLC1, VAV2, FAM182B, SYT5, KCNAB2, ELOA2, NMRK2, GEMIN2, BMAL1, MRPS11, TBC1D2B, TMCO1, EIPR1,
SNW1, TYMS, UTF1, RABGGTA, KHK, XYLB, CHMP2B, MYO7A, KCNK15, LINC00472, IRGC, TXNDC9, TTC9, SCUBE3, C11orf58, CD300C, ETV3, GIT2, PCMT1, KCNIP2, POU3F4, AVPR2, CCT8, LTB4R, RIN3,
MANBA, EEF1A1, RNF34, TMEM126B, BAIAP2, BLVRA, ADCY1, OTOR, ATP5F1C, ARFGEF2, HTR3B, SC5D, SPRYD7, GHR, RDH5, SLC22A14, TUB, TINF2, UBA7, EIF1, SAP30, ZBTB35, FABP2, EMX1, LRRC75B,
UTP18, TPRKB, TUBGCP2, SRPK2, ACP1, NSMCE4A, SCN5A, SNRPE, FAM90A1, FBXO4, KIF25-AS1, ITGB1BP1, RTCB, SGF29, NEURL1, OGFR, CHAT, CABP2, ITPK1, KRT37, H2BC11, CFAP410, ZBTB25, RAB3D, PSME2,
SYN3, PRKN, ATXN7L1, INCENP, TNFRSF8, LONRF3, TAAR5, FSHR, DDX46, LILRA5, GZMM, RPAIN, MKRN7P, SQSTM1, PRDM5, JAK3, GFRA2, MAGEC2, TMEM238L, VPS26C, SLC49A3, EXOSC2, BRSK2, TRIM46, TSHR,
DOC2A, SNRNP200, LOC57399, USP39, CRYGC, S100A5, EDEM1, WNT16, PIWIL1, MIA2, KAT8, BTK, CCHCR1, OXA1L, OCLM, TXNRD2, SLC25A23, GDF15, PPCS, TNFRSF21, NUBP1, RPLP0, TRIM48, MRPS18A, CBX8,
PPCDC, PADI4, PHF3, PRKAG2, HTR1D, GPR85, SSX3, SNED1, ADAMTSL4, RTL10, CDC25C, C2CD5, RPL23AP53, NIN, NLRP1, ETFB, NCKIPSD, NABP2, DLGAP2, GFER, FBXO22, EGFL7, CST8, AKIP1, LACTB2,
RAD51D, SIRT5, CHM, TFDP3, KRT3, TEP1, RPL19, PDE6G, PROS1, AOC4P, ZCCHC14, CYB561D2, CORT, ENTPD2, NIPSNAP1, DMAC2L, OR7E19P, KLHL29, PSMA4, DOP1A, GABRR2, DHX29, SNTB2, RAN, PRCP,
TP53AIP1, CCT4, MTIF2, ULBP1, GLRX3, SPR, WDR55, ITSN2, LDLR, H4C1, NTHL1, GJA9, MLNR, RAP2B, CAMK4, RECQL5, FOXD2, SNTA1, NDUFAB1, ASAH1, PSMA7, TRMO, AKAP5, ATP6V0A2, HNRNPDL
